Set: CPC019 VCAP 24H-BRD-K93127801-10.0
Species: Homo sapiens
Database: Enrichr library LINCS L1000 Chem Pert
Set type: genes differentially expressed after treatment with a drug or compound
Resource: https://clue.io/

Up-regulated or higher (49):
GPRASP3 ANXA2P2 CD55 APOE CALM1 OXCT1 SPAG7 HESX1 BLNK BLOC1S1 SPACA9 C2orf72 ARTN AK2 ABCC3 DENR BABAM2 BAX FMO2 ANXA2P1 AKT1 FFAR2 RNMT BCR C14orf93
ALDH3B1 CIB2 CASP6 ING1 DHRS2 RABL6 ELL LINC00574 CAPN1 ASPN KRT84 MELK CCNA2 PKP3 CDKN2D CDADC1 IQGAP1 AGPAT4 ADGRB3 STX1A PLS1 GNG5 CCDC144A HEG1

Down-regulated or lower (18):
IL16 FKBP4 MBNL2 CPOX DLEC1 UBR7 ANK2 H2AC6 HSPB7 EED PDX1 RPL37 PPP1CA PCBD1 ALOX12 PCMT1 PPAN GUCY1A2
